LJP007 HT29 24H-AZ-628-0.12
Homo sapiens, Enrichr library LINCS L1000 Chem Pert

Set type: genes differentially expressed after treatment with a drug or compound
Resource: https://clue.io/

Up-regulated or higher (105):
- AAMDC (adipogenesis associated Mth938 domain containing)
- ABCC6 (ATP binding cassette subfamily C member 6)
- ADAM10 (ADAM metallopeptidase domain 10)
- ADD3 (adducin 3)
- ALDH2 (aldehyde dehydrogenase 2 family member)
- AOC1 (amine oxidase copper containing 1)
- ATP10B (ATPase phospholipid transporting 10B (putative))
- BASP1 (brain abundant membrane attached signal protein 1)
- BDH2 (3-hydroxybutyrate dehydrogenase 2)
- BEX1 (brain expressed X-linked 1)
- BEX4 (brain expressed X-linked 4)
- BNIP3L (BCL2 interacting protein 3 like)
- BTG1 (BTG anti-proliferation factor 1)
- BTG2 (BTG anti-proliferation factor 2)
- CALML4 (calmodulin like 4)
- CAPG (capping actin protein, gelsolin like)
- CCDC92 (coiled-coil domain containing 92)
- CDKN1C (cyclin dependent kinase inhibitor 1C)
- CEACAM6 (CEA cell adhesion molecule 6)
- CHI3L1 (chitinase 3 like 1)
- CITED2 (Cbp/p300 interacting transactivator with ED-rich tail 2)
- CTSA (cathepsin A)
- CYP4B1 (cytochrome P450 family 4 subfamily B member 1)
- DDAH2 (DDAH family member 2, ADMA-independent)
- DEFB1 (defensin beta 1)
- DNAJB2 (DnaJ heat shock protein family (Hsp40) member B2)
- ERBB3 (erb-b2 receptor tyrosine kinase 3)
- FAM13A (family with sequence similarity 13 member A)
- FBN2 (fibrillin 2)
- FCGBP (Fc gamma binding protein)
- FGG (fibrinogen gamma chain)
- FOXO4 (forkhead box O4)
- GALNT6 (polypeptide N-acetylgalactosaminyltransferase 6)
- GLRX (glutaredoxin)
- GPATCH8 (G-patch domain containing 8)
- HES1 (hes family bHLH transcription factor 1)
- HMGN3 (high mobility group nucleosomal binding domain 3)
- HP (haptoglobin)
- HSPA2 (heat shock protein family A (Hsp70) member 2)
- IDH2 (isocitrate dehydrogenase (NADP(+)) 2)
- INAVA (innate immunity activator)
- KCNMA1 (potassium calcium-activated channel subfamily M alpha 1)
- LCN2 (lipocalin 2)
- LGMN (legumain)
- LIMK2 (LIM domain kinase 2)
- LY75 (lymphocyte antigen 75)
- MAF (MAF bZIP transcription factor)
- MAGEA3 (MAGE family member A3)
- MEIS1 (Meis homeobox 1)
- MEIS2 (Meis homeobox 2)
- MGST3 (microsomal glutathione S-transferase 3)
- MID1 (midline 1)
- MINDY1 (MINDY lysine 48 deubiquitinase 1)
- MS4A3 (membrane spanning 4-domains A3)
- MTMR11 (myotubularin related protein 11)
- MVP (major vault protein)
- NAV2 (neuron navigator 2)
- NIPSNAP1 (nipsnap homolog 1)
- NUPR1 (nuclear protein 1, transcriptional regulator)
- NYNRIN (NYN domain and retroviral integrase containing)
- OBSL1 (obscurin like cytoskeletal adaptor 1)
- OLFM4 (olfactomedin 4)
- PBLD (phenazine biosynthesis like protein domain containing)
- PCCA (propionyl-CoA carboxylase subunit alpha)
- PDZK1IP1 (PDZK1 interacting protein 1)
- PELI2 (pellino E3 ubiquitin protein ligase family member 2)
- PHYH (phytanoyl-CoA 2-hydroxylase)
- PLAAT4 (phospholipase A and acyltransferase 4)
- PLAGL1 (PLAG1 like zinc finger 1)
- PLCB4 (phospholipase C beta 4)
- PLPP3 (phospholipid phosphatase 3)
- PRR15L (proline rich 15 like)
- QPRT (quinolinate phosphoribosyltransferase)
- RAB13 (RAB13, member RAS oncogene family)
- RAB5B (RAB5B, member RAS oncogene family)
- RETREG1 (reticulophagy regulator 1)
- RNASE3 (ribonuclease A family member 3)
- RNF5 (ring finger protein 5)
- RPS27L (ribosomal protein S27 like)
- SCGB1A1 (secretoglobin family 1A member 1)
- SELENBP1 (selenium binding protein 1)
- SELENOP (selenoprotein P)
- SH3BGRL (SH3 domain binding glutamate rich protein like)
- SLC24A3 (solute carrier family 24 member 3)
- SLC3A1 (solute carrier family 3 member 1)
- SMPDL3A (sphingomyelin phosphodiesterase acid like 3A)
- SOX4 (SRY-box transcription factor 4)
- SPINK1 (serine peptidase inhibitor Kazal type 1)
- SPINT1 (serine peptidase inhibitor, Kunitz type 1)
- STS (steroid sulfatase)
- SULT1A1 (sulfotransferase family 1A member 1)
- SYNE2 (spectrin repeat containing nuclear envelope protein 2)
- TFF3 (trefoil factor 3)
- TMEM255A (transmembrane protein 255A)
- TNFSF10 (TNF superfamily member 10)
- TRIM2 (tripartite motif containing 2)
- TRIM22 (tripartite motif containing 22)
- TST (thiosulfate sulfurtransferase)
- TUBA1A (tubulin alpha 1a)
- UCP2 (uncoupling protein 2)
- VGLL4 (vestigial like family member 4)
- VWA5A (von Willebrand factor A domain containing 5A)
- WDTC1 (WD and tetratricopeptide repeats 1)
- WFDC2 (WAP four-disulfide core domain 2)
- YPEL5 (yippee like 5)

Down-regulated or lower (90):
ABCE1 ADISSP AGPAT5 AREG ARHGDIA ASPN BAG2 BOP1 BYSL C6orf62 C7 CAV1 CCDC86 CCNA2 CCT4 CDC6 CEP55 CKS1B COL1A1 CSE1L CTNNAL1 DDX10 DKK1 DPT DUSP6
DUSP7 EPCAM ESR1 FABP5 FEN1 FLNA FOSL1 FST GCLC GNLY GZMB HOMER1 HOPX HPRT1 HSP90AB1 HSPA8 HSPD1 IER3 IGF1 ITGB5 KCTD12 MAD2L1 MCM4 MCM6 MELK
MYBPC1 MYC NELL2 NLE1 NME1 NOLC1 NOP16 NOP56 NPM3 ODC1 PAICS PDLIM1 PHLDA1 PHLDA2 PLEC PLK1 PLN PNO1 POLE2 POU4F1 PRF1 PUS7 RRM2 RRS1 SEH1L
SERPINB5 SHC1 SLC35F2 SLC7A5 SPATS2L SRM TFRC THBS1 THY1 TM4SF1 TPD52 TRIP13 TSPAN4 UBE2S USP13
